# CPC016 A549 6H-cucurbitacin i-10.0

Organism: Homo sapiens
Source: Enrichr library LINCS L1000 Chem Pert
Set type: genes differentially expressed after treatment with a drug or compound
Resource: https://clue.io/

Up-regulated or higher (133):
UTP14A ITGBL1 COPZ2 ACTL7A FSTL3 PPP1R7 FBXO9 NOS3 CETN1 CA4 EPHA3 ANP32A FAM149B1 ITCH TCERG1 COMMD4 POU5F1P4 CCR9 ITGA4 CCDC6 ACTG1 SOS2 TNK2 C2CD5 CAV2
DDIT4 UBE3C LDLRAP1 CCDC30 ADD3 RMC1 NPAS2 CCND2 GPR22 CYP2W1 MVB12B PAX4 EIF4B MARS1 TLCD3A HEMK1 ITGB3BP CPD NOSIP DRD2 FERRY3 ARHGAP12 IL6ST CYP2E1 ADH5
WASHC3 MAIP1 IRS4 AOX1 ASRGL1 THTPA XPNPEP2 CAPRIN1 LAP3 GRID2 ODR4 NAP1L1 KERA HDC ARIH1 HUNK EDA TANC2 FFAR2 CACNG5 CEP76 NUMA1 UBQLN2 CYP4A11 TAOK2
EI24 ADRA2B NPRL3 GCLC RRP1B PLCE1 HAGH NR3C1 TAF4 COL1A1 AAGAB LSM14A ACTL8 CHML CLCNKB PPFIBP1 EIF1AX ADCY2 CCL25 KDM4B PTK2B NUSAP1 PYGL CUL4B NPR1
CLDN14 C2orf68 JPT2 ATP5F1D HUS1 ELAVL1 STX1A CYP3A43 TRIM13 IL13RA1 PPFIBP2 HSD17B11 DAZAP2 APOE FBXL12 BCR MPC2 AGL HEY1 PAGR1 CDH3 SNCA DNTTIP2 NSMAF C1orf115
DMWD KIAA0753 PRPSAP2 CCKBR CCNC FNDC3A BRD3OS AAK1

Down-regulated or lower (68):
CCL18, ANKRD12, PTPRK, PLXNA1, FPGS, COG7, CYP1A1, COMT, WDR83OS, IDE, ZSCAN16, ZFTA, XBP1, HTR3A, LINC00574, ASGR2, BATF, ATP6V1D, ABCE1, ELAVL4, VARS1, ADCK2, EED, TMEM267, DDX27,
HADHA, STAT5B, ZSCAN12, GYG2, SIKE1, PGM1, ARID5B, B3GALT1, ASH1L, ACADL, KLHL22, NRSN2, HTR2C, CA12, C14orf93, RAB27A, CDK6, BRCA2, ARHGAP28, APOC4, RXYLT1, IVD, DSG2, ETF1, ZZEF1,
IFT81, CTNNA1, NRTN, DRD1, CTRB2, LHCGR, HAUS7, SSTR3, CYLC1, AKR1C3, GIPC1, CD81, CALR, CALM1, AKT3, DKC1, PGAP4, AGGF1
